# CPC003 PC3 6H-ici-199,441 hydrochloride-10.0

Organism: Homo sapiens
Source: Enrichr library LINCS L1000 Chem Pert
Set type: genes differentially expressed after treatment with a drug or compound
Resource: https://clue.io/

Up-regulated or higher (33):
AHNAK, ANAPC5, APOE, APOOL, ASF1B, ASGR2, ATP2A3, ATXN2L, BMAL1, CAB39, CALY, CCL5, CDC45, CGGBP1, CTRB2, DSP, ELK4, FYN, GLO1, IGHM, ITFG2, NPEPL1, NR0B1, PDLIM4, PTPRF,
RAB31, REEP4, RPA1, SPICE1, TCF12, ZWILCH, ZXDB, ZXDC

Down-regulated or lower (13):
- ATP2B1 (ATPase plasma membrane Ca2+ transporting 1)
- CCL18 (C-C motif chemokine ligand 18)
- CLEC16A (C-type lectin domain containing 16A)
- DDX27 (DEAD-box helicase 27)
- DTNA (dystrobrevin alpha)
- FERMT2 (FERM domain containing kindlin 2)
- GRM4 (glutamate metabotropic receptor 4)
- HAVCR1 (hepatitis A virus cellular receptor 1)
- HUNK (hormonally up-regulated Neu-associated kinase)
- HUS1 (HUS1 checkpoint clamp component)
- IFT122 (intraflagellar transport 122)
- SIRT3 (sirtuin 3)
- ZC3H7B (zinc finger CCCH-type containing 7B)
